# probucol-4666

Organism: Homo sapiens
Source: Harmonizome dataset CMAP Signatures of Differentially Expressed Genes for Small Molecules
Set type: small molecule perturbation
Association: gene-small molecule associations by differential expression of gene following small molecule perturbation
Measurement: gene expression by microarray

Increased expression (100):
- ABCA8 (ATP binding cassette subfamily A member 8)
- ABO (ABO, alpha 1-3-N-acetylgalactosaminyltransferase and alpha 1-3-galactosyltransferase)
- ADGRB2 (adhesion G protein-coupled receptor B2)
- ALDH1B1 (aldehyde dehydrogenase 1 family member B1)
- APBB2 (amyloid beta precursor protein binding family B member 2)
- ARAP1 (ArfGAP with RhoGAP domain, ankyrin repeat and PH domain 1)
- ARHGAP44 (Rho GTPase activating protein 44)
- ARHGEF16 (Rho guanine nucleotide exchange factor 16)
- ATP2B2 (ATPase plasma membrane Ca2+ transporting 2)
- ATP6V0A2 (ATPase H+ transporting V0 subunit a2)
- ATXN2L (ataxin 2 like)
- CACNA1A (calcium voltage-gated channel subunit alpha1 A)
- CD5 (CD5 molecule)
- CD58 (CD58 molecule)
- CD79B (CD79b molecule)
- CDH6 (cadherin 6)
- CDH8 (cadherin 8)
- CEACAM5 (CEA cell adhesion molecule 5)
- CFAP45 (cilia and flagella associated protein 45)
- CLTCL1 (clathrin heavy chain like 1)
- COL6A1 (collagen type VI alpha 1 chain)
- CTSS (cathepsin S)
- DEPP1 (DEPP autophagy regulator 1)
- DNAJB5 (DnaJ heat shock protein family (Hsp40) member B5)
- DPF1 (double PHD fingers 1)
- DSCC1 (DNA replication and sister chromatid cohesion 1)
- DVL3 (dishevelled segment polarity protein 3)
- ENPEP (glutamyl aminopeptidase)
- FASLG (Fas ligand)
- FBRS (fibrosin)
- GGA2 (golgi associated, gamma adaptin ear containing, ARF binding protein 2)
- GLYR1 (glyoxylate reductase 1 homolog)
- GPSM3 (G protein signaling modulator 3)
- GSTA1 (glutathione S-transferase alpha 1)
- HBB (hemoglobin subunit beta)
- HDAC6 (histone deacetylase 6)
- HEMK1 (HemK methyltransferase 1, mitochondrial release factors N(5)-glutamine)
- HS6ST1 (heparan sulfate 6-O-sulfotransferase 1)
- HSF1 (heat shock transcription factor 1)
- HUWE1 (HECT, UBA and WWE domain containing E3 ubiquitin protein ligase 1)
- INSR (insulin receptor)
- KANSL3 (KAT8 regulatory NSL complex subunit 3)
- KCNAB1 (potassium voltage-gated channel subfamily A regulatory beta subunit 1)
- KCNF1 (potassium voltage-gated channel modifier subfamily F member 1)
- KCNMA1 (potassium calcium-activated channel subfamily M alpha 1)
- KCNS1 (potassium voltage-gated channel modifier subfamily S member 1)
- LAIR1 (leukocyte associated immunoglobulin like receptor 1)
- LMO2 (LIM domain only 2)
- LOC399491
- MEG3 (maternally expressed 3)
- MILR1 (mast cell immunoglobulin like receptor 1)
- MNMIP1 (manchette microtubule inner protein 1)
- MRAS (muscle RAS oncogene homolog)
- NEURL1 (neuralized E3 ubiquitin protein ligase 1)
- NPFF (neuropeptide FF-amide peptide precursor)
- NPVF (neuropeptide VF precursor)
- OAS1 (2'-5'-oligoadenylate synthetase 1)
- OSBPL7 (oxysterol binding protein like 7)
- P2RX7 (purinergic receptor P2X 7)
- PDGFRA (platelet derived growth factor receptor alpha)
- PIDD1 (p53-induced death domain protein 1)
- PLCB1 (phospholipase C beta 1)
- PLXNB3 (plexin B3)
- PPIL2 (peptidylprolyl isomerase like 2)
- PRKDC (protein kinase, DNA-activated, catalytic subunit)
- PSG9 (pregnancy specific beta-1-glycoprotein 9)
- PVT1 (Pvt1 oncogene)
- RNFT1 (ring finger protein, transmembrane 1)
- RO60 (Ro60, Y RNA binding protein)
- RPS14 (ribosomal protein S14)
- SEMA4G (semaphorin 4G)
- SETD1A (SET domain containing 1A, histone lysine methyltransferase)
- SLC15A1 (solute carrier family 15 member 1)
- SLC1A7 (solute carrier family 1 member 7)
- SLC34A2 (solute carrier family 34 member 2)
- SLC9A8 (solute carrier family 9 member A8)
- STAT6 (signal transducer and activator of transcription 6)
- STK3 (serine/threonine kinase 3)
- STRA6 (signaling receptor and transporter of retinol STRA6)
- STX7 (syntaxin 7)
- TAOK1 (TAO kinase 1)
- TBL2 (transducin beta like 2)
- TFAP2C (transcription factor AP-2 gamma)
- THOC5 (THO complex subunit 5)
- TMEM144 (transmembrane protein 144)
- TNFRSF25 (TNF receptor superfamily member 25)
- TNFSF15 (TNF superfamily member 15)
- TNS1 (tensin 1)
- TRIM29 (tripartite motif containing 29)
- TRPC2 (transient receptor potential cation channel subfamily C member 2 (pseudogene))
- VARS1 (valyl-tRNA synthetase 1)
- VASH1 (vasohibin 1)
- VPS9D1 (VPS9 domain containing 1)
- VWA5A (von Willebrand factor A domain containing 5A)
- WSB1 (WD repeat and SOCS box containing 1)
- YIPF2 (Yip1 domain family member 2)
- ZC2HC1C (zinc finger C2HC-type containing 1C)
- ZNF268 (zinc finger protein 268)
- ZNF34 (zinc finger protein 34)
- ZNF391 (zinc finger protein 391)

Decreased expression (95):
TESK2, GMPR, DDX60, IL20RA, SYT17, ZNF668, ZNF222, ATP1A3, LMO7, PRRG2, SYNE3, SH2D2A, PARM1, PACS1, IFT54, CPZ, CEP112, PCDH12, LY96, OR2F1, ZNF528, NAG18, MDFI, PRR4, CDKL3,
TTLL7, NTF3, LHFPL2, HSD17B8, LHPP, LRRK1, CMKLR2, DBF4B, NPFFR1, PLD2, PPFIA4, DAGLA, CCDC198, AKR1B10, RAPGEFL1, ZNF428, KRT20, NOTCH1, PRR14L, A4GALT, MCMBP, STEAP4, EDN1, H2BC15, HOXA1,
CCNJL, ZNF839, HOXB9, PIM2, MYOZ1, ZNF219, KRT8P12, LOC257152, CNN1, SMG1, GTF2A1, CD79A, ZCWPW1, DENND4A, TMSB15A, ROM1, FER, ZNF778, TCTN2, IFIT2, IFT140, LTC4S, DRC4, SNHG3, ZNF667,
MAP3K2, MTSS2, GPR27, FAM120C, CD68, PLCD1, ACADSB, ANXA2P3, AFAP1, EN2, STAG3, PMCHL1, LOC157562, KBTBD11, IL17RA, SPTBN2, BTC, FBXO2, UAP1L1, MX1
